Organism: Homo sapiens
Source: Harmonizome dataset LINCS L1000 CMAP Chemical Perturbation Consensus Signatures
Set type: small molecule perturbation
Association: gene-small molecule associations by differential expression of gene following small molecule perturbation
Measurement: gene expression by L1000 assay

Increased expression (2):
- SCD (stearoyl-CoA desaturase)
- INSIG1 (insulin induced gene 1)

Gene list: GR-127935
